Organism: Homo sapiens
Source: Enrichr library Sciplex Drug Perturbation Signatures 2025
Set type: genes differentially expressed after treatment with a drug or compound
Resource: https://jaspar.elixir.no/

Up-regulated or higher (500):
BICD1, ACVR1, APP, NCOA1, OSBPL10, FOCAD, USP34, USP36, AHI1, SMURF2, GRB10, PCSK5, SERPINE1, CEMIP2, SQLE, UBE2H, NR4A1, CLIC4, IDI1, CNTN1, RNF216, CKAP4, ITGB5, HLCS, PSME4,
ADAM23, ITGA6, LMNA, THSD4, GNAI1, RHPN2, SLC20A1, PLD3, MACROD2, KLF3, EFR3A, SLTM, THOC2, PITPNM2, RNF130, STXBP1, LPGAT1, NFAT5, LPP, SDCCAG8, CCDC91, MED14, CPA6, ITGA2, ATE1,
ARHGAP42, SAMD12, PMEPA1, CACNB2, NFKBIA, EXOC6B, SLC2A13, INPP4B, SINHCAF, VPS13C, AHCYL2, INVS, PIK3CB, FRY, KIAA0319, FAF2, SMOX, SLC35F3, SREBF1, PTPRA, NOSTRIN, VPS54, LIPH, MACF1, SLC7A2,
RRP12, SLC2A6, LIMA1, ACSL4, DCBLD2, PKN1, SAMD5, MGA, NFIB, PCMTD1, ZNF652, ST3GAL5, EZR, PELI2, ADAM17, PTPRK, PGM2L1, RRBP1, ARL8B, UBE2Q2, MUSK, ATAD1, FXN, HOMER2, PPP1R13B,
PTPN3, GCNT3, PITPNC1, FTH1, CHGB, CADPS2, LRMDA, PARD3B, EHBP1, SDK2, MDFIC, TMC5, CYP2S1, NR1H2, PTPRJ, MEF2D, RAB11FIP1, CUX1, PATJ, PRG2, CYB561, YWHAZ, RTN4, UNC5D, RASEF,
TENM3, SYNJ2, PRKN, RALGAPA2, FBXW7, AKR1A1, NEDD9, CACNA1D, PLCXD3, CEMIP, VWA8, DHCR7, RASSF8, HERC4, CNTNAP3B, FTO, ANKRD17, CPPED1, WDR11, BBX, CTSL, FCGBP, NCOR2, ZFHX3, LIMCH1,
UBE2E2, PTBP3, ITM2C, ZFP36L1, TMTC2, DUSP5, RASAL2, SETBP1, LGALS12, SYT1, PAQR5, LRRFIP1, DCTN4, WWOX, LOXL2, WDFY2, IRAK2, SLC25A45, FA2H, UNK, COL4A5, TANC1, MAP3K2, TBC1D4, UBE2E1,
CNKSR2, LNX1, INSIG1, NHSL1, TLL1, SPINT2, ADGRV1, GCN1, BMP6, RAI14, ARPC5, CCDC92, STYXL1, PLOD2, FOSB, ARL15, SND1, PTGS2, CTSD, KLF7, CD55, TM4SF20, PPARG, ANKS1B, TANC2,
PON2, HEATR1, ABCC4, ALCAM, CUEDC1, GLS2, NHS, SPRED1, NR1D2, FMO5, TMEM192, EYA4, SPPL2A, SCD, RARRES1, SNX9, RIMKLB, CHFR, WASHC2C, STK39, NOVA1, VEZT, EEPD1, FDFT1, PRKAG2,
SMOC1, GRAMD1A, SEC24A, MBNL1, NCKAP5, CLOCK, MGAT5, FSD1L, SEPTIN9, ARHGEF3, ITM2B, DCAF10, FOSL1, AGAP1, RBFOX3, FOXO1, MYO9A, PEAK1, HOMER1, ST6GAL2, AUTS2, FLVCR1, HLA-DMB, COBLL1, SESTD1,
P4HA3, RNF24, CUL5, CRTC3, GARRE1, EPHX1, FLYWCH1, TESC, CAPN8, SQSTM1, ATXN1, KDM6A, PBRM1, PDE8A, SAMD4B, NEDD4, AFF1, OPHN1, LDLR, FOXP1, LONP1, NCKAP1, BAIAP2L1, ZKSCAN1, SH3PXD2A,
HIF1A, RPS6KA3, CYSTM1, RAB7A, PCDHB16, PPFIA1, ADIPOR2, ARHGAP22, LAMP2, EPB41L4A, ANXA4, RBM39, WDPCP, MTHFD2, CLIP2, SERINC3, LMCD1, AKR1B1, CST1, TNFSF15, PLA2G4A, CRY1, ZNF644, ENSA, LHFPL2,
SYNE2, ZBTB38, ATP6V0A1, DOCK4, FNDC3A, HMGCR, TRIO, RORA, AGO2, TRAPPC9, ACSS2, ADAMTS6, NUAK1, KIF13B, BASP1, USP32, NR4A2, GCLM, FAM171A1, ABCG1, PCED1B, NINL, ERC2, MKLN1, FSTL4,
FGD6, SLC25A2, FMNL2, PSD3, YAP1, CLU, BMPR1A, DOCK3, MAP1B, CNNM2, PLPP1, FDPS, LURAP1L, KRTAP11-1, GRAMD1B, ACACA, ARIH1, NECTIN2, EPB41, KLF6, ABCC3, EXOC6, DST, KLF12, BICDL1,
SLC5A3, ARHGEF28, SUSD1, PDE8B, CEACAM6, LRRC23, ATP1B1, HMGCS1, RBM47, FUT8, NTN4, ANKRD44, GPRC5A, VPS13A, ANKRD27, DPY19L3, SERPINE2, DNAH14, DNAAF9, CMC1, OXSR1, AARS1, CP, TM9SF3, LINGO2,
SEC62, UNC13A, UTRN, PLAUR, SLC22A23, ELL2, JMJD1C, FRMD3, UACA, TFPI, GPAT3, NUDCD3, ABI2, CEP290, ITGB4, TPM4, SYAP1, TBC1D8, SPAG9, ST3GAL1, CNKSR3, PLXNA2, WDR59, ATP1A4, ARFGEF3,
SNTB1, RAPH1, BMERB1, TRIB3, C2CD3, NR6A1, NPAS2, SIDT1, SUPT3H, TMEM135, PLEKHH2, MAPK6, LMAN2, SLC25A21, SLIT3, SREBF2, TIPARP, ZSWIM7, ANK3, GIPR, DARS1, EFNA5, SH3KBP1, CDKAL1, GPX2,
LYST, MAML3, SHLD1, DNM3, ARHGAP5, MLLT3, CNTNAP3, FNDC3B, AXL, OGDH, NRG1, LPIN2, SMIM14, PHACTR2, FHIT, AKT3, MYO1D, PAPSS2, ITGA10, GCLC, ARL5B, MYCBP2, CAPN2, PUM3, CACNG8,
PLCB4, TNPO3, CYB5D2, KANK1, MRPS34, RFX7, THSD7A, CUL3, CEACAM1, ZMYND8, UGCG, GATAD2B, ACSL3, CLTA, SEMA3C, SERINC5, LRCH3, FRMD5, TTC3, TSPAN14, SMAD2, CNNM1, PTRH2, RNF38, STK38,
ARHGAP26, PLEKHA5, LMAN1, SLC35B4, CD44, EPS8, UBE3C, GON4L, DIXDC1, SPACA6, MFGE8, EGFR, DNASE2, SPRED2, TACC2, VOPP1, GPCPD1, MAP3K5, LRP1B, TNS4, AKAP6, CALU, PLCB1, CMTM8, FAM234A

Down-regulated or lower (499):
ABCC1, ABCC2, ACLY, ACTG1, ACTN4, ACTR2, ADAM10, ADAMTS10, ADCY9, ADGRG6, ADNP, AFF4, AFG2A, AGR2, AKAP1, AKAP12, AKR1B10, AKR1C1, AKR1C2, AKR1C3, ALDH1A1, ALDH2, ALDH3A2, ANKRD18A, ANP32A,
ANXA1, ANXA2, APRT, ARHGAP11B, ASAP1, ASCC2, ASCC3, ASH1L, ASPH, ASPM, ATP1B3, ATP2A2, ATP2B1, ATP5F1C, ATP6V0E1, ATRX, B4GALT4, BABAM2, BANP, BAZ1B, BCL2L1, BICC1, BIRC6, BPTF, BRCA1,
BRI3BP, BRIP1, BRWD1, BSG, C2CD2, C5, CA12, CAMK2G, CAPRIN1, CASTOR2, CATSPERB, CBX5, CCDC138, CCDC88A, CCND1, CCNI, CD81, CD82, CDC123, CDC42BPA, CDC42BPB, CDK13, CDK5RAP2, CDK6, CELF1,
CENPF, CENPP, CEP112, CEP55, CHD9, CIP2A, CLASRP, CLIP1, CMIP, COMMD10, COP1, COX8A, CPLANE1, CPLX2, CPNE8, CRTAC1, CSDE1, CSGALNACT1, CSTPP1, CTDSPL2, CTPS2, CYP24A1, DAPK1, DCAF7, DDX46,
DDX5, DDX6, DEK, DENND5B, DEPDC5, DHDDS, DIAPH3, DIP2A, DIP2B, DIS3L2, DLG1, DNA2, DNAJC11, DNAJC22, DOCK5, DSG2, DSPP, DTNB, DUT, DYNC1H1, E2F3, EBF1, ECPAS, EDN1, EIF1,
EIF2B3, EIF3A, EIF4B, EIF4G1, EIF4G3, ELF2, ELMO1, ENO1, EPB41L1, ERBIN, ERC1, EXT1, FAM120A, FAM168A, FANCA, FBXL5, FBXO17, FGG, FILIP1, FLNA, FLNB, FN1, GALNT10, GAPDH, GBE1,
GGA3, GLG1, GLIS3, GMPS, GNB1, GNG12, GNPDA1, GOLGA3, GOLGA4, GPATCH2, GPATCH8, GPC6, GPR135, GPRIN3, GRB2, GSPT1, GSR, GTF2F2, GTPBP4, HACD2, HECW1, HELLS, HELZ, HERC2, HNF1A,
HNRNPC, HNRNPLL, HNRNPR, HNRNPU, HP1BP3, HSP90AA1, HSP90AB1, HSP90B1, HSPA4, HUWE1, ICE2, IGF1R, IGF2BP3, IGFBP3, IGFBP4, IGSF11, IKBIP, IL18, IL6ST, INTS10, INTS2, IP6K2, IPO7, IQGAP1, ITGB1,
ITSN2, KDELR1, KIF18B, KIF20B, KIF2A, KIF5B, KPNA6, KPNB1, KRT18, KRT7, KRT8, KRT81, KYNU, LAPTM4B, LARP4B, LASP1, LDHB, LDLRAD3, LGR4, LIMS1, LIN28B, LOC112694756, MAP3K20, MAP4K3, MAP7,
MAPKAP1, MCM4, MCM8, MCPH1, MDM2, MECP2, MED13L, MED27, MEGF9, MEIS2, MELK, METTL2B, MGST1, MICU1, MKI67, MORC4, MPG, MRPL13, MRTFB, MTA3, MTCL2, MTDH, MTUS1, MUC5AC, MUC5B,
MYLK, MYO10, MYO1B, MYO1E, MYO5A, MYOF, NAA50, NAMPT, NAP1L1, NBAS, NCAPD2, NCEH1, NCOA3, NCOR1, NDUFS6, NF1, NFE2L2, NFIA, NIPBL, NOP58, NOTCH3, NPEPPS, NPTN, NQO1, NRP1,
NSRP1, NUCKS1, NUMB, OLA1, OSGIN2, P4HA1, P4HB, PAPPA, PARD3, PARK7, PBX3, PCDH9, PCLAF, PCM1, PCNX4, PDE10A, PDE3A, PDE4B, PDE4D, PDIA3, PDIA4, PDLIM5, PDZD8, PGRMC1, PHC3,
PHGDH, PHIP, PHKB, PIP5K1A, PKM, PLD5, PLEC, PM20D1, PNKP, POGZ, POLE, POLR2L, POTEF, PPM1G, PPP2R5E, PPP4R1, PRC1, PRKCE, PRKDC, PRKRIP1, PRRC2B, PRRC2C, PSMC4, PSMD1, PSMD11,
PTGES3, PTGR1, PTK2, PTMS, PTPN6, PTPRG, QRICH1, RAB10, RAB1A, RAB28, RAB5A, RABEP1, RANBP2, RBBP8, RBL1, RBM3, RBM33, RBMS2, RCOR1, RESF1, RICTOR, RNASE3, ROCK2, RPL19, RPL23,
RPL29, RPL35, RPL37A, RPL4, RPLP0, RPLP1, RPS11, RPS17, RPS18, RPS2, RPS20, RPS29, RPS5, RPS9, RPTOR, RSL1D1, S100A10, S100A4, S100A6, SAE1, SCAMP2, SDC1, SEC11A, SEMA4B, SENP6,
SEPTIN6, SET, SETD5, SETX, SFXN5, SH3RF2, SHANK2, SIK3, SIL1, SIPA1L3, SLC1A5, SLC35G2, SLC3A2, SLC45A4, SLC7A11, SMAD3, SMARCC1, SMC4, SMG6, SMYD3, SNX29, SNX8, SPATS2, SPATS2L, SPTBN1,
SRBD1, SRGAP1, SRPK1, SRPK2, SRRM2, SRSF10, SRSF4, SSH2, STAT1, STK32B, STRN, STX5, STX8, SUCLG2, SUMO2, SYNCRIP, SYNE1, TAF3, TAGLN2, TARS1, TASOR2, TBCA, TBL1X, TCF12, TCP1,
TEAD1, TEAD4, TET3, TFAP2A, TFDP2, TGFBR2, TGOLN2, TKT, TM4SF4, TMCC1, TMEM120B, TMOD3, TNFRSF10B, TNRC18, TNS3, TOP1, TOP2A, TPI1, TPM2, TPR, TRAM1, TRAPPC12, TRIM27, TRIP11, TUBA1B,
TUBB, TUBB4B, TUBD1, TXNRD1, UBA2, UBAP2, UBE2D2, UBE4B, UBL4A, UBTF, UBXN7, UIMC1, USP14, USP48, USP53, USP9X, UTP18, VAPA, VCP, VIM, VPS53, WAC, WDR20, WDR43, WDR62,
WNK1, WWC1, XRCC5, XRN2, YARS2, YIPF5, YME1L1, YWHAE, YWHAG, ZBTB20, ZC3H3, ZC3HAV1, ZFAND3, ZFR, ZFYVE16, ZNF148, ZNF207, ZNF281, ZNF292, ZNF609, ZNF638, ZNF721, ZNRF3, ZRANB3

Set: A549 TAZEMETOSTAT 10UM 72H
